Organism: Homo sapiens
Source: Harmonizome dataset LINCS L1000 CMAP CRISPR Knockout Consensus Signatures
Set type: gene perturbation
Association: gene-gene associations by differential expression of gene A following perturbation of gene B
Measurement: gene expression by L1000 assay

Increased expression (249):
SYNGR3, DNMT3A, TSPYL5, S100A9, MAGEA3, RPS4Y1, ARID4A, ARPP19, STEAP1, MDK, GCH1, VCAN, NDN, PRAME, LGALS13, FADS1, CD200, KRT8, IGFBP2, PBX1, NLRP2, ACAT2, APOBEC3B, AKR7A2, S100A8,
CNN3, FASN, POLE2, CEP15, NUSAP1, SEC23A, MARCKSL1, HBB, FGL2, PGD, H1-10, PTGER3, RNF144A, IARS2, FAM171A1, CDC45, NETO2, MLF1, NPY, GREM1, COCH, GINS1, GUCY1B1, BASP1, PUF60,
MAGEA12, HMMR, TMEM231, SKIC8, PSD3, TFF1, RTN1, ENO1, TFDP1, LACTB2, RUVBL1, DHCR24, PSIP1, COLEC12, ATXN1, CCNA2, IDI1, MMP11, GCHFR, MNDA, FCN1, PDGFRL, MEIS2, NRGN, COL10A1,
PRKAR2B, PCP4, LXN, SELL, LAMP5, ACADM, SNX10, BMI1, CKS1B, PRKCB, CLEC11A, MAPK1, HSD11B1, RACGAP1, AKAP7, MS4A6A, RAPSN, LY75, CSRP3, ENO2, NEK2, RARRES1, MAL, SINHCAF, GZMK,
NCF2, ME2, NTS, NCAPD3, SUCLG2, CETN2, SPON1, ZNF226, GRAMD1C, ANXA6, HOXB2, CDCA4, CD99, HMGB3, EFEMP1, TPX2, CST3, HAUS4, CILP, ILF2, RAD51AP1, PCGF2, CCL5, LPAR1, UNC119B,
FGFR3, INSIG1, CDKN2C, SFRP1, HADHA, SLC25A12, DBN1, MEIS1, MBD1, DLK1, ELOVL6, GNAL, NBL1, ACOT7, C1QTNF3, ACTL6A, RFC5, MDFIC, SI, FKBP1B, DCXR, DCK, MYBL2, DAZAP2, YBX3,
CXCR4, CENPF, ANKRD46, MCM2, BIRC5, PRMT1, SRPX, UBE2E3, GAS1, SALL2, EFNB3, SNX17, H2AX, CCL15, CCNB1IP1, SUMO3, IRF8, B4GALT4, PLOD2, NIPSNAP2, MCM6, APEX1, CYP1B1, GABARAPL2, HIPK1,
PNMA2, GNAQ, KIF20A, GZMA, MMD, ECT2, B3GNT1, PLK1, FZD6, SQLE, DPYSL3, LMNB1, ALDH1A2, CD40, ANXA3, PRMT5, PRKCA, CCT4, SMC2, PSRC1, DDX11, PRC1, SLC4A4, G3BP1, CPQ,
RMI1, TDP1, RRM2, MYO5C, KIFAP3, PIP4K2B, SPAG6, GCA, DLGAP5, GSTA4, GATA2, BMAL2, FABP5, ITGAE, EIPR1, NELL2, YWHAQ, SPARC, ATP6V1B2, SAP30, LGALS2, IFT46, ELOVL5, PRKAG1, ALDH3A1,
WSB2, TARDBP, KIF1B, SDC2, SLC37A4, COL4A5, DDHD2, UBE2D1, AZIN1, CCR7, CRIP2, PACSIN3, TMX4, DMXL2, EXTL2, CHFR, LAPTM4B, ZBED1, CLEC4A, SOAT1, PEG3, CYBRD1, SLC25A6, ADGRL2

Decreased expression (250):
ZDHHC6, TM9SF3, MET, IFI27, AKR1C3, ADIRF, CRYAB, PLAAT3, KRT14, SLC38A1, IFI6, SCGB1D2, AMIGO2, HSPB8, H2BC5, AZGP1, ASS1, DKK1, SOX9, LGALS3, IFIT1, TMEM176B, CHAC1, PODXL, MYOF,
RHOBTB3, CXCL14, ZNF91, PLIN2, KANK1, MXI1, HSPA1A, IFITM1, CEBPA, RBM34, JMJD6, IFI44L, AKR1C2, SCGB2A1, SULT1C2, LUM, KRT17, ABLIM1, KLF5, AKR1C1, EIF5B, CDKN1A, ITGB4, S100A11, H2AC6,
SERPINA5, KRT23, AMOTL2, SLC2A1, IGFBP6, BHMT2, SCRG1, FTH1, ACTC1, RND3, PFKFB3, CCL20, SCGB2A2, SGK1, AUTS2, OSBPL10, RRBP1, TENT5A, CTSA, SLC2A6, CFB, MID1, GADD45A, ACSL5, DAB2,
RBPMS, GALNT6, ALDH8A1, SERPINB5, HMOX1, MX1, GOLGA8A, SLC30A1, SLCO4A1, NES, IER5, IFIT3, AOC1, GNAS, TNFRSF10B, ISG15, INSR, CP, SLC16A6, TRIM8, SOWAHC, CLU, GATAD2A, SLC35D1, PPP1R3C,
MAN2A1, SLPI, MAMLD1, PERP, CEMIP, STC2, SPINK1, LGALS3BP, XIC, NAV2, SFN, IFITM2, EGR1, VEGFA, MVP, VNN1, SERTAD2, FNDC3B, CARD10, ZMAT3, PRDX2, BIK, ZBTB35, CEACAM1, DUSP5,
MGP, NEAT1, CTSD, DNMBP, SLCO3A1, BBX, SEMA5A, STK38, DYNC1LI2, MKNK2, TNFRSF21, DDAH1, ADCY9, TIMM22, HLA-C, AREG, IRF9, RRAGC, HK2, CUX1, GARS1, ENAH, ARHGEF7, NPC1, BAG3,
SLC7A5, SEL1L3, MGLL, MMP2, GDF15, DKFZP586I1420, PHACTR2, EZR, RAB8A, POLR2D, INAVA, NOTCH1, EPHA2, CA12, TMEM176A, ELOB, AKAP12, BMP2, GSTP1, RPS27L, RNASET2, PPFIA1, IGF2R, INPP4B, FHL2,
PTGDS, IFI44, PTN, TMEM259, GBP2, NFATC3, KL, EIF2S3, ADGRF5, ZNF430, IPO13, CTBP2, PLAAT4, TIMP1, KLK10, GBA1LP, CASP2, LPCAT1, PDZK1IP1, DHX32, POLR2J2, SLC39A8, C21orf91, OSBPL2, ACBD3,
GPX3, CASP10, MED13, ARID5B, POLR2J, PLXND1, IFITM3, C3, CAV1, H2AC8, LGALS4, ZBTB38, ID4, TSC22D2, COL4A1, GOLGA8H, TNFRSF12A, KMT5B, RGS16, TUBA4A, DDA1, TXNIP, ZMYND8, TTC39A, NDUFB8,
TIMP4, INHBE, MPPED2, TNPO3, ARHGEF2, ITGA8, CDV3, CYBA, SMAD7, TNFSF10, ASPA, PLEKHM1, AQP1, HECA, CERT1, BRD2, PCYOX1, TES, ADM, PICALM, NEU1, NDNF, SYNE1, SOX4, SH3BP4

Gene list: RNF128
ring finger protein 128, E3 ubiquitin protein ligase. The protein encoded by this gene is a type I transmembrane protein that localizes to the endocytic pathway. This protein contains a RING zinc-finger motif and has been shown to possess E3 ubiquitin ligase activity. Expression of this gene in retrovirally transduced T cell hybridoma significantly inhibits activation-induced IL2 and IL4 cytokine production. Induced expression of this gene was observed in anergic CD4(+) T cells, which suggested a role in the induction of anergic phenotype. Alternatively spliced transcript variants encoding distinct isoforms have been reported. [provided by RefSeq, Jul 2008] (NCBI Entrez Gene Database, 79589)
Link: https://ncbi.nlm.nih.gov/gene/79589
